Set: PINK1 KO MOUSE GSE60413 SAMPLE 2267
Species: Mus musculus
Database: KEA3, kinase perturbations GEO library
Content: genes that change after a single kinase is perturbed (GEO study)

Genes (296):
Sbsn, Carlr, Irx5, Mmel1, Them7, Klf2, Trpv1, Ccl27al, Aldh1l1, E330020D12Rik, Gm19439, 2610306M01Rik, Zfp696, 6330525I24Rik, Chtf18, Ddit4, Kcnj8, Ssxb1, 4930511J24Rik, Depdc7, Epha6, Itgb4, Hspa1a, Gm21953, Tent5c,
4930423K06Rik, Fam20a, 4930440C22Rik, Drd3, Ubxn8, Gng8, Fbxo32, Gnb1l, C4bp, Thbs3, Prrx2, Gm13112, 9330171B17Rik, Hoxb5, Ascc2, Accsl, Sox8, Mup7, Tmod4, Pcdhb12, 4930557J02Rik, Agmat, Slc35c1, Gdf10, Pigo,
Stab1, Hbb-b1, Cideb, Ccr7, Ncapg2, Catspere2, Myrf, C8g, Rps15a-ps6, Fosb, Wdsub1, 9230104K21Rik, Fam186a, Nynrin, Rnf38, Cdr1os, Trip6, Slc39a2, LOC100503611, Fap, 1810009N02Rik, 5730409N24Rik, Gm9895, Cripto, Tcim,
Galt, Slc26a10, Zfp389, Slc7a9, 9030407C09Rik, Gjb2, D8Ertd620e, Fmo5, Lyz1, LOC101056043, Pcdh1, Emilin2, Ruvbl1, Ccl27b, Gpr165, BC025920, 6030422H21Rik, 6720418B01Rik, Fibin, Zmynd12, Gm2192, Cyb5rl, Zglp1, Relb, 2810455B08Rik,
Kcnj12, LOC553090, Vmn1r30, Clta, LOC100048884, Trim13, 1700022F17Rik, 5830436I19RIK, Gm10638, Egr1, Rbm12b1, Cd99, Pdk4, B130024G19Rik, Nlrp4f, 9530019H20Rik, Ifi27l2a, Gsto2, 4930579G24Rik, Tlr5, 6720407P12Rik, Lbhd2, Fos, Hspa1b, Tnfrsf22,
Aspg, Astn2, Tmem181a, Dynlt5, A130004G11Rik, Slc25a23, Avp, Rgs1, 2310047K21Rik, AA763515, Slc30a8, Arap2, Mbl2, Ceacam15, Rab20, Gimap9, Lamb3, 9830004L10Rik, Cfap263, Gm15122, Cryba1, Gpc2, 1700015C15Rik, B3gnt9, GM7111,
Zfp58, Bnc1, Dnase1l2, Tmem98, Det1, Pcdhb3, Gm3893, Abcc9, LOC100505274, Tal1, D8Ertd572e, D1Ertd164e, Morn5, 2410017I17Rik, Xylb, C80425, Ttr, Tkfc, Apold1, Pcdhb8, Cnga4, Rgl3, B3gnt8, Xkr6, DXErtd242e,
BC062258, Slc45a3, Ear1, Dusp4, Cep83os, Eya2, H3c15, P2ry14, Cabp7, Mageb16, Alyreffm10, Lum, Fcna, H2bc18, Scarf1, Kcnj14, Arrdc2, LOC100504708, 1700007E05Rik, D9Wsu90e, Mt1, 2700005E23Rik, S1pr5, LOC102635985, Fosl2,
Nckap5, Dlg2, Gpat3, Dll1, Rrp8, Sema3g, Pou6f1, AU042410, Wfdc2, 3830408D07Rik, Adamtsl4, Gm3892, Alox8, Zfp735, Dmkn, A930003A15Rik, BC028471, C330006P03Rik, C030007I01Rik, Gm15958, Spink10, 2610007B07Rik, Tnnc1, Naif1, Meiob,
LOC100503215, 2700029L08Rik, Pwwp4a, Tnxb, Mid1, Xrcc3, Dnajb1, Gm6658, Casq2, Rsph4a, Twist2, B130052P14Rik, C1ra, Rdh9, Itln1, Prkag2os1, Kcne5, Fabp7, Peg10, Extl1, 3110027N22Rik, Ccl19, LOC100040645, Gpr3, Alas2,
Spr, Rsl1, Lppos, GM19831, Hba-a1, Sult6b1, A330094K24Rik, Coxfa4l3, Ifi27l2b, 5830400J07Rik, Foxp1, Lncpint, Tmem182, Ifit1, Barhl2, Col13a1, Vax2os, Spata31f1b, Crtam, Lgi4, Rgma, E430014B02Rik, Pink1, Atf3, Rrad,
AI315376, Gan, Pigm, Nop58, Hbb-b2, Pdlim2, Ctla2a, Cdkn1c, C530005A16Rik, H3c4, Trim63, Anxa4, Clca2, 5730460C07Rik, B430105G09Rik, Ccdc25, C030013G03Rik, Retnlb, Zfp85os, H3c14, Ada
